Organism: Homo sapiens
Source: Harmonizome dataset Carcinogenome Chemical Perturbation Carcinogenicity Signatures
Set type: small molecule perturbation
Association: gene-small molecule perturbation associations by differential expression of gene following small molecule perturbation
Measurement: gene expression by L1000 assay

Increased expression (14):
- TSPAN6 (tetraspanin 6)
- PRR7 (proline rich 7, synaptic)
- SLC1A4 (solute carrier family 1 member 4)
- PMF1-BGLAP (PMF1-BGLAP readthrough)
- SATB1 (SATB homeobox 1)
- PACSIN3 (protein kinase C and casein kinase substrate in neurons 3)
- UFC1 (ubiquitin-fold modifier conjugating enzyme 1)
- PSMD3 (proteasome 26S subunit, non-ATPase 3)
- NUCB2 (nucleobindin 2)
- HMG20B (high mobility group 20B)
- ID2 (inhibitor of DNA binding 2)
- PCNT (pericentrin)
- FIS1 (fission, mitochondrial 1)
- CHN1 (chimerin 1)

Decreased expression (22):
- HMGCS1 (3-hydroxy-3-methylglutaryl-CoA synthase 1)
- TIMP1 (TIMP metallopeptidase inhibitor 1)
- HACD3 (3-hydroxyacyl-CoA dehydratase 3)
- MSMO1 (methylsterol monooxygenase 1)
- SMNDC1 (survival motor neuron domain containing 1)
- TOMM34 (translocase of outer mitochondrial membrane 34)
- RPN1 (ribophorin I)
- SNCA (synuclein alpha)
- CIAPIN1 (cytokine induced apoptosis inhibitor 1)
- BID (BH3 interacting domain death agonist)
- MAP4K4 (mitogen-activated protein kinase kinase kinase kinase 4)
- NUP93 (nucleoporin 93)
- XPNPEP1 (X-prolyl aminopeptidase 1)
- TXNRD1 (thioredoxin reductase 1)
- BAG3 (BAG cochaperone 3)
- TIPARP (TCDD inducible poly(ADP-ribose) polymerase)
- PRSS3 (serine protease 3)
- EXOSC4 (exosome component 4)
- TBPL1 (TATA-box binding protein like 1)
- UFM1 (ubiquitin fold modifier 1)
- MAT2A (methionine adenosyltransferase 2A)
- RPA3 (replication protein A3)

Gene set: CRCGN016_MCF10A.WT.HP_24H:K18
acetaldehyde 11.53 um perturbation at 24 h in MCF10A.WT.HP (Carcinogenome)
